Organism: Homo sapiens
Source: Harmonizome dataset LINCS L1000 CMAP Chemical Perturbation Consensus Signatures
Set type: small molecule perturbation
Association: gene-small molecule associations by differential expression of gene following small molecule perturbation
Measurement: gene expression by L1000 assay

Increased expression (222):
PLIN4 POP5 MRPL36 AASS PSMC3IP WDCP CLPS PRPS1 IQGAP2 SEPTIN2 SLC25A3 TMEM50A AMD1 GINS3 SLC25A46 NAP1L3 RPS6KA1 HEATR3 E2F8 RAB5A EXO1 UBR7 TRIM37 PHLPP2 CDC6
SNX24 VCL NAALAD2 CREG1 HJURP DNAJC9 HIF1A GIPC2 PLK4 FER PAPOLA GCG PNLIP TMED2 ZBTB7C FASTKD5 SUB1 KIN VEZF1 PLCL2 ISCU COX6A1 H3-3B OAZ1 RFC5
SDF2 VDAC2 SLC10A3 JMJD1C GDPD2 PRSS8 DEPDC1B ZC3H14 ENPP2 KIF18A MOAP1 KIF23 CENPQ SAP30L PPM1D EOLA2 KCTD9 ZNF197 LPAR4 FBXO5 BAG5 ATP6V0A2 CCNE2 MBIP VPS13A
SUV39H2 CENPN SPC25 SLC5A12 ZNF37BP LEMD3 NRAS EIF2B1 NMRK2 CGRRF1 NCAPG2 CMC2 ZWILCH FAM222B UBE2N CDH2 BEX1 KARS1 DCLRE1B NPPB MTNAP1 PDPN MATN2 UBA2 GABARAPL2
USP6NL CEP135 TSLIG3A CHRNA5 NEK7 LIPT1 SYNCRIP UGT2A3 EXOG DDX5 PRP4K MYL7 MSX2 PSMG1 ABAT DENR CENPI GLRX5 SRSF5 RPL37A IMPA1 LRRC19 MTCH1 GNS EMC8
SEPTIN10 SCML2 TMEFF1 STX2 MBNL1 KCTD5 TBCCD1 PPY NTAN1 DYNLT3 MARCHF3 ATP5PD GAP43 ATP8A1 KNTC1 TMEM106C MAB21L2 ASMT EDIL3 RFC1 MFAP3 RBL1 DNMT3B NPY PTPRS
VPS8 CNGB1 RPS6KA3 UTP3 SETD3 CHML GPR19 MEP1A ZMIZ1 C9orf40 CHEK2 DBR1 SHOC2 MYEF2 EDNRB TSPYL4 DPP8 SI PNMA2 RAB33B CDC25C PCCB TMPRSS15 HHLA2 SOBP
PPP2R5C ZNF189 WASHC4 COX4I1 DICER1 EFNB1 PITX2 CUZD1 KIAA0586 SGCB SPINK1 DHX15 RBMXL2 TBCC TRAF3IP3 INTS12 MTERF4 LRRC2 HELLS TSFM VAMP7 ECI2 NAT8B KLK1 TSPAN7
TDG CTRC GPN3 TAF11 COX7C SLC7A6 ACE2 RXYLT1 DAAM1 ZNF639 COX7A2 MACIR TNNT2 PPP2R2B STAT1 SLC35A3 ZDHHC17 PGM3 THSD7A CASD1 ATP5F1C SLC8B1

Decreased expression (234):
CYP1A2 SPDEF CYP2A6 ERN1 INPP5D RIPK4 PPP1R26 HABP2 PIK3R5 ALDH3A1 ITIH4 POMZP3 SIL1 TNFSF8 NCR2 CYP2E1 REC8 CACNB4 TFR2 IFNA7 SCD5 PON1 PTGS2 TAS2R4 TKFC
MET PLAAT4 DNAAF1 C8A ADH1A RASL12 KRT5 PSG6 P2RX7 WFDC2 PTPN7 FAM90A1 PTK2B SLPI RARB FTCD CD38 PRR14 PAX1 CLASP1 SIGLEC9 SDC1 FAM149A LGI2 KCND3
C4BPA ITIH1 REX1BD CD19 ANKRD36 TRAPPC9 PCK2 CCL7 C5 BOLA1 PDE4A LY6E NIT1 CSF3R ADAM28 RFPL2 GML NBPF10 TMPRSS6 SLC27A5 FUZ CSNK2A2 DRD5 WNT5B KANK1
HSF1 ZCWPW1 S100A8 ZNF816 B4GALT5 CIZ1 FCAR CHD2 GALNT14 CCNO TRIM13 BCL7B LAMA5 PPP1R10 ADH7 AQP6 GNG13 INPPL1 CLXN FOXI1 ELF3 CYP4F11 FGGY SIM2 PRSS23
PCNX1 PAX8 MAP3K20 KCNC1 GRM4 KCNE2 GPSM3 CYP2D7 SYBU CA1 SLC9A8 SCN10A TASL PTHLH TARS2 RAD23A DAPP1 CLEC5A HSD17B10 SLC2A9 CD81 DPM3 SDC4 BECN1 TNR
BRD4 CFHR4 BPIFA1 SYT13 CD37 LINC00623 HPX RABGGTA MAP3K5 EREG APOL6 ASMTL ITGB7 TMEM40 FMO3 SLC13A4 TNF KRT15 HTATSF1 PFKFB1 TLN1 PTPRT PSG2 IKZF3 PMPCA
DRAP1 HBB CHST2 ZNF395 CA12 GABRB2 ADRM1 IL23A IL4R LRPAP1 CHD3 APOBEC3G TAF1 ZNF507 SKAP1 RAB27A JHY ISYNA1 HDAC6 AKR1C2 PROP1 TDRD12 CYP26A1 KIF26B POLR1E
PTPRU CELSR1 PRKG2 GPR12 CNTFR CLUH CFAP46 RGS14 PODNL1 CP CCDC102B LECT2 RIMS1 TSPO2 IL9R TACSTD2 TMEM161A FOXN3-AS2 PCP4 UCP1 TNFSF14 ITGA8 IKBKB ACKR4 RFXANK
ITIH3 SLC20A2 SCGB1A1 KEAP1 MID2 CC2D1A CHST4 PCDH7 LPAR2 GALE S100A2 APOBEC3C ANXA4 NFIX SLC1A6 SERPINF2 SMARCB1 SEMA3F PTPA MTSS2 HPN RAB25 CYP2C9 TSGA10 ENTPD3
RGCC SRRM2 HLA-DOB SART1 IFNB1 CD8B ZPBP ITGAX TCF20

Set: BRD-K55763052
